CPC019 VCAP 24H-BRD-K11072542-10.0
Homo sapiens, Enrichr library LINCS L1000 Chem Pert

Set type: genes differentially expressed after treatment with a drug or compound
Resource: https://clue.io/

Up-regulated or higher (53):
ABHD2 AKT1 ANKRD27 APAF1 APEH ARHGDIB ARHGEF40 ARMC8 ASB1 ATG12 ATP6AP2 BABAM2 CCND2 CD47 CD84 CD86 CDKL5 CDKN2D CDV3 CENPN CEP104 CHIC2 CLDN9 COL4A6 COL5A1
CYP2D6 DAXX EGFR ELMO1 ESRRA EXT1 FGF18 FRAT2 GPATCH3 GPR25 GTF2A1 GUCA2B H2AC8 HROB IGHM IQGAP1 ITGB5 LAGE3 OXCT1 PSME2 RPN1 SLC35F2 STAT5B TFDP1 TIMM17B
WASHC3 ZC2HC1C ZNF586

Down-regulated or lower (19):
CAD NPM1 CMAS KDM4A NPR2 KLK13 IGFALS BICD2 AKTIP ADIPOR2 IL1R1 DPT PHC1 IL22RA1 INPP5D GRM4 TAF1D NR4A3 MVB12B
